# Genes Up-Regulated In Expression In HSALR 20B Myotonic Dystrophy Mice Treated With ASO 190401 Vs Untreated HSALR 20B Mice GSE38962

Organism: Homo sapiens
Source: Enrichr library HDSigDB Human 2021
Set type: gene signatures collected for Huntington's disease research
Resource: https://www.hdinhd.org/

Genes (428):
ABHD8, ACADSB, ACOT7, ACOX1, ADAR, ADGRG4, ADORA2B, AFF4, AIF1, AIF1L, AK4, AK4P3, AKT2, ALDH1L2, ALDOC, ALG14, ALG2, ANAPC16, ANK1, ANKRD12, ANO7, APIP, ARFGAP2, ARFRP1, ARHGEF10L,
ARL3, ARSB, ARSJ, ASF1A, ASNS, ASS1, ATE1, ATL2, B4GALT7, BET1, BMP4, BRCC3, BTBD9, C2CD2, CA9, CALM2, CALM3, CAT, CBFB, CCL19, CCL21, CCL8, CDK17, CDNF, CELF2,
CENPS, CENPS-CORT, CEP44, CHMP3, CLCN1, CNOT4, CNTFR, COBL, COL24A1, COMMD2, CORO7, COX11, CRBN, CRCP, CRHR2, CS, CSF3R, CSNK1D, CSPP1, CTR9, CUTALP, CUZD1, CYP20A1, DAGLA, DCUN1D2,
DDB2, DENR, DHDH, DHRS9, DHX15, DLAT, DNAI1, DNAJB2, DNASE1L1, DUT, EIF3J, ELMO3, ELOC, EMB, ENTPD7, EPHA6, ERGIC2, ETFBKMT, EVA1A, EXD1, F2RL3, FAF2, FAM162A, FAM78A, FANCL,
FHOD1, FKBP3, FLRT3, FNBP4, FPGS, FRY, FUNDC1, FYRD1, G6PC2, GADD45A, GALNT9, GBP4, GBP7, GCNT7, GCSH, GDAP1, GHR, GJA1, GLUL, GMCL1, GMCL2, GNL2, GORASP1, GPATCH11, GPN3,
GPNMB, GPR180, GPR37L1, GPX3, GRK2, GSTA1, GSTA2, GSTA3, GSTA5, GSTM1, GSTM2, GSTM5, GSTP1, GTF2F1, GTF2IRD1, H2BC10, H2BC11, H2BC21, H2BC4, H2BC5, H2BC6, H2BC7, H2BC8, HADH, HDAC10,
HERC2, HEXIM1, HID1, HNRNPA1, HNRNPA1L2, HNRNPA1L3, HNRNPH1, HNRNPM, HPCAL1, HSP90AA1, HSP90AA4P, HSP90AB1, HSP90AB3P, IFIT2, IFIT3, IFNA1, IFNA10, IFNA13, IFNA14, IFNA16, IFNA17, IFNA2, IFNA21, IFNA4, IFNA5,
IFNA6, IFNA7, IFNA8, IGFBP5, IL20RB, IL2RB, INSYN2B, ITGAE, JADE1, JARID2, KCNAB1, KCNAB2, KCNE2, KCNK2, KDM8, KHK, KLHL17, KLHL25, KLK1, KNG1, KREMEN2, KTN1, LEPROTL1, LGALS3BP, LGALS8,
LPIN1, LRRC24, LRTM1, LTA4H, LTK, MAPDA, MBP, MBTPS2, MEAK7, MED20, MEGF10, METTL21EP, MIPEP, MKKS, MLXIPL, MMP10, MMP28, MMP3, MMP9, MOGS, MRGPRX2, MRGPRX3, MRGPRX4, MRTFB, MS4A6A,
MS4A6E, MTAP, MVB12B, MZT1, NAA16, NAE1, NAP1L1, NCKIPSD, NDE1, NDFIP2, NDRG3, NDUFAF5, NDUFB11, NIPBL, NIT2, NLRC3, NME4, NMS, NOP2, NOVA2, NR2E1, NUDT10, NUDT11, NUDT2, NUDT4,
NUDT6, NUP107, OARD1, OASL2P, OCIAD2, OCRL, OGN, OR2A5, OR2AG1, OR2AG2, OR2I1, ORC3, OSGIN1, OVGP1, P2RY2, PAFAH1B1, PBDC1, PC, PCLO, PCSK1N, PDE6A, PDYN, PHEX, PHF11, PHKA1,
PHKB, PLCD4, PLD2, PLEKHB1, PNCK, POLH, POMT1, POU2F2, PPIE, PPIP5K2, PPP1R3C, PRKAB2, PRPS1, PSIP1, PSMC6, PVR, RAB3IP, RAB6A, RAB6C, RAB6D, RAD1, RAPGEF6, RASGEF1B, RASGRF1, RBM47,
RCCD1, RCOR2, RDX, REEP1, REEP5, REEP6, REV1, RGMB, RHBDD1, RHOQ, RHOU, RIPK2, RMDN1, RNF103-CHMP3, RNF168, RNF41, RNMT, RPA2, RXFP1, S1PR2, SAMD9L, SAMM50, SAR1B, SCD, SCUBE3,
SDF4, SEC22C, SELENBP1, SEPTIN12, SEPTIN6, SERBP1, SERF1A, SERF1B, SERINC2, SETD3, SFT2D2, SGTB, SH3KBP1, SH3RF2, SHPRH, SIAH1, SLC16A8, SLC19A1, SLC25A12, SLC25A4, SLC28A1, SLC2A6, SLC35G3, SLC35G4, SLC35G5,
SLC35G6, SLC35H1, SLC41A3, SLC49A3, SLC60A2, SLC7A6OS, SMAD3, SMYD3, SNRNP27, SORL1, SORT1, SRSF7, ST7L, STK32B, STXBP4, SUCLG1, SUN5, SURF6, SWT1, SYNGR1, TAAR2, TAAR3P, TACR3, TAF12, TAF5,
TAFA3, TBATA, TCEA3, TERF2, TGFBR1, THUMPD3, TIMM21, TIMM23, TIMM23B, TIPE2, TLCD4, TMEM131, TMEM41B, TNFRSF4, TONSL, TOP1, TPD52L1, TPST2, TREH, TRIP6, TRPV2, TWNK, TXLNA, TXLNB, TYW1,
TYW1B, UBE2B, UBE2Q1, USP18, USP41P, UTP6, VAMP1, VAMP7, VIPR2, VRK1, WDR18, WDR70, WDR77, WHAMM, WHR1, WNT4, XRCC2, YIPF6, ZBTB38, ZDHHC3, ZFP82, ZHX1, ZNF2, ZNF692, ZNF780A,
ZNF780B, ZSCAN2, ZW10

Study: GSE38962
